Organism: Homo sapiens
Source: Enrichr library LINCS L1000 Chem Pert
Set type: genes differentially expressed after treatment with a drug or compound
Resource: https://clue.io/

Up-regulated or higher (137):
RARB, WASHC3, GHR, CXCL11, ST3GAL6, TCP10L3, MAP3K4, ACOT9, LTBP4, C1QA, HUNK, PTK2B, MIF, DHRS12, HSPH1, ADRA1A, ELK1, HNRNPL, ACLY, PLXND1, ZNF83, TMEM259, CLCNKB, COL1A1, CMPK1,
FBXO24, AMZ2, ITGB3, CCNA1, RETREG2, CA12, ZNF821, FKBP3, HLA-DRA, ALDH3A2, AAK1, NOTCH1, ADD3, CA9, C1QB, HDGFL3, ARL4C, ATP2A3, TMEM97, AHCYL2, CHCHD7, PPP1R3D, XK, NAXD, HUS1,
DCPH1, GPRASP3, ACAT2, CPNE3, CD68, DNAJB12, DNTTIP2, FGF12, DCTN5, DAG1, ST6GALNAC2, FRMPD1, GRK5, ATP5PF, GOLGB1, ZNF862, C9ORF38, ABCD1, PRY, CTAG2, BCAT1, MTF2, PROS1, CEP104, ALPG,
KEAP1, CREBL2, TEDC2, COL18A1, CENPN, FGFR2, EPS8, BZW1, MELK, HMGXB4, ATXN1, KPNB1, EIF4B, ANXA11, DPT, DDX17, ALMS1, AKAP1, BBIP1, AURKA, NR0B1, ACVR1B, ENPP1, SNX13, ARNT,
KRIT1, NR2F6, PIK3R3, CYP21A2, IGSF3, AKAP13, PNLIPRP2, COPS7B, ABCC6, ARID1A, TMEM230, IL6ST, ZNF586, DSG2, APMAP, C6orf120, C6orf62, BCKDHB, AKAP9, CNOT4, ITGA8, TAF7L, IQGAP1, IGHM, PMPCA,
KCNQ1, PNP, NPY6RP, ALG8, PMP22, CDC14B, GYG2, CDKN1C, INPP1, MCUR1, TGM2, CTNNA1

Down-regulated or lower (141):
CFLAR, NRF1, PLK1, CACYBP, DICER1, EGOT, ID3, HEG1, C6orf62, HLA-DMA, NPHP4, APRT, JMJD7, HAX1, CYP2A7P1, RFX5, TESK1, LINC03124, CDH6, ISL1, ATP8B2, ARL2BP, ILK, BCR, MNAT1,
CD81, IFT122, EIF1AX, PPAN, COL11A1, BBS9, CD52, CD6, HERC2P3, NUP98, ALOX5AP, CDHR1, HOXA2, BRD4, ANKRD12, AIMP2, EPS8L3, AP3D1, NUP133, FRMPD4, DMAC2L, CD24, BMP3, ATP8A1, ATG4A,
ARHGAP25, PKLR, IFNGR1, ADH5, AASDHPPT, CCL5, TCF3, EIF3M, PTGDR, LGI1, CCZ1, NPHS1, EPRS1, NAV2, GAPDH, PIGV, NPHS2, ATP5MG, CAD, PYCR3, EHMT1, ASIC2, CTSS, EP300, LYSET,
DENR, IL1A, PDE4DIP, DUSP4, BICD2, PPP1R3A, TP53BP2, KNL1, TCF12, NRIP1, BLCAP, SLF2, PPP2R5D, DENND1C, CRIPT, ADGRE5, BHLHE40, B3GALT1, ALMS1, AOX1, ASGR1, IFNA16, SH3BP5, NTRK2, CLN3,
ISG20, CDX1, BABAM2, EAF2, SHB, IL22RA1, ADSL, CDC14A, JPT2, CLCA1, CAV1, KRT10, CASP6, PCBP2, ACVR1, IFNA14, NCKAP1, GRM5, DUSP10, DVL2, ASAP3, ERLIN1, BPHL, EYA2, CNOT6,
LILRB2, GFPT1, LINC01565, HBB, HDAC6, FAM131B, HSD17B11, CDC45, EIF4G1, CRYZ, TOP2A, ATP6V1C1, NOSIP, PTGER3, KIR2DL2, DNAJC6

Gene set: CPC017 SKB 24H-trichostatin a-10.0
